# Calcium Pathogenic Th17 Cell-Mediated GSE125204 1

Organism: Mus musculus
Source: Enrichr library RNAseq Automatic GEO Signatures Mouse
Set type: genes differentially expressed between conditions of a GEO RNA-seq study

Up-regulated or higher (250):
Polr3h, Prickle1, Atg9b, Mpeg1, Hivep1, Gm13690, Irak1, Dcps, Romo1, Them6, Ppa1, Sestd1, Rpl10a, Gypc, Emc6, Hspe1, Sgms2, Timm13, Bhlhe40, Sinhcaf, Hormad2, Tle1, Isyna1, E130308A19Rik, Pim2,
Siva1, Igfbp4, Tubb6, Gnl3l, Stat4, Ccr7, Snrpf, Glrx5, Bicdl1, Cox8a, Slc4a7, Npc2, Paqr8, Mims1, Mrpl15, Taf10, Ciapin1, Dennd3, Tomm40, Gfm1, Cdk4, Tma16, Stat5b, Bank1, Usp46,
Klhl5, Xpot, Pcgf5, Trim44, Adh5, Mylk, Htra2, Hnrnpa0, Zhx2, Nup133, Nop10, Scarb1, Zfp568, Nr4a1, Zmynd19, Uqcr11, Acsl6, Stim1, Ifngr2, Mfhas1, Myh10, Sema4f, Gusb, Atad3a, Mrps12,
Rpl36a-ps2, Ccne1, Ighg2b, Mrpl38, Sqle, Gramd2b, Tmem39a, Col11a2, Adh1, St8sia1, Rybp, Rangrf, Ndrg2, Lad1, Gtf3a, Samm50, Srsf2, Ppp1r14b, Tnfrsf21, Ptges2, Banf1, Prrg4, Mthfd1, Nanp, Siah2,
Adh7, Blk, Prr7, Poldip2, Dna2, Aff3, Galk1, Atic, Ubqln4, Kat2a, Ei24, Rpl36, Cdca7, Glul, Mrpl34, Cd9, Cops7a, Nedd4l, Tnfrsf25, Ifrd2, Plk1, Slamf1, Polr2e, Med30, Vegfa,
Gadd45gip1, Cox15, Wdr46, Tagln2, Tpm1, Dut, Cd81, Rcc2, Rrs1, Sh3bp4, Lipg, Hacd3, Dnaja3, Echdc1, Lmnb2, Usp3, Tmem97, Mtfp1, Tspan4, Uck2, Nup188, Ppif, Nln, Gpx4, Ruvbl2,
Rplp2, Rorc, Eci1, Itga3, Tcf7, Klhdc2, Nsf, Lum, Max, M1ap, Il17f, Nebl, Tkt, Ndrg1, Pgp, Cblb, Traf4, Trap1, Aig1, Il17a, Hivep2, Hspbp1, Hs2st1, Ube2s, Bri3bp,
Ndufa6, Bcl2, Plaur, Fau, Mtap, Slc25a39, Casz1, Spr, Lap3, Tarbp1, Smo, Atp1b1, Gls2, Dmac1, Elovl6, Nsg2, Sele, Mettl9, Sf3b5, Evl, Arhgdig, Cnn3, Fkbp4, Sell, Lif,
Nkain1, Pde6d, Nfkbiz, Isoc1, Mcrip2, Serpine1, Mbnl3, Pgd, Gatm, Gtf2h4, H2ax, Desi2, Septin11, Txnrd3, Mrps26, Usp50, Ppme1, Mcm3, Idh2, Fos, Ndufs7, Zfp703, Mrc1, Cox7c, Pdlim1,
Adcy6, Rgs2, Slc25a1, Srm, Tysnd1, Zfp219, Lmo4, Gpd2, Pabpc4, Pbk, Tnip3, Usp25, Cdk2ap1rt, Dnmt3b, Gpx1, Bag2, Hacd1, Lrig1, Polr2f, Cebpd, Fads2, Bzw2, Cd8a, Dctd, Mrpl45

Down-regulated or lower (250):
Galnt9, Mxd1, Snx2, Meis3, Il21r, Snx9, Pkp3, Tmem154, Asb2, Skap1, St3gal5, Slc37a3, Frmd4b, Vps54, Cwh43, Coro2a, Zbtb38, Dmwd, Lyst, Gm10241, Tgoln1, Rbpj-ps3, Speer1a, Cd37, Sh2b1,
Gdpd5, Slfn10, Sema7a, Btbd8, Laptm5, Sh2d3c, Herc3, Padi2, Ptpn5, Antxr2, Lpxn, Nt5e, Tmsb4x, Ell2, Myh3, Rab20, Myo1f, Cap1, Pstpip1, Peak1, Peli1, Ptgfrn, Hsd11b1, Sema4d, Nfatc2,
Plekhb2, Ikzf4, Tnfrsf9, Cnn2, Mmp9, Pld3, Itk, Lta, Sytl2, Malt1, Notch1, Smc5, Mapk11, Tmem120a, Glrx, Acap1, Cstdc4, Obsl1, Tor2a, Glipr1, Eomes, Ttc39b, Rasal3, Slc25a24, Flt3l,
Abtb2, Klrg1, Ppp1r3b, Cxcr6, Itgav, S100a10, Gadd45g, Ccr5, Fnbp1, Osbpl2, Ikzf3, Hrh2, Aopep, Sack1g, Lime1, Spata13, Crmp1, Slc39a14, Plekhg2, Etv5, Gimap8, Mllt6, Atosb, Foxp3, Ifi209,
Adarb1, Il12rb1, Angptl2, Tmcc3, Wfikkn2, Map2, Cd82, Il10, Cyp1a1, Cdc42se2, Fmnl3, Atxn1, Oit3, Odc1, D630039A03Rik, Fndc3a, Arid4a, Arhgap39, Cd68, Rasa1, Dok2, Gimap3, Vav1, Lax1, Lat,
Prdm1, Ptpn22, Ahr, Hemk1, Scart2, Rassf2, Tfcp2l1, Plcd1, Lrp10, Cdyl2, Il5, Grap2, Ripk3, Stoml1, Csta2, Itgb2, Elk3, Abr, Prag1, Map6, Fmnl1, Rbpj, Arl6ip1, Flna, Ctsa,
Hcls1, Plekho2, Vim, Fam20a, Stk10, Ccser2, Klhl6, Btg1, Setbp1, Sgpl1, Twsg1, Arnt2, Socs2, Agap2, Picalm, Ppp1r3f, Npy, Erc1, Traf3ip3, Tiam1, Sorl1, 9930111J21Rik2, Speer1h, Gbp4, Glipr2,
Uba1, Arid5a, Ankrd44, Ccr2, Myh9, Garin3, Cd2, Gimap4, Speer1n, Tmem163, Gap43, Chd2, Sh3kbp1, Smoc2, Gnptab, Itgal, Arhgap4, Cntrl, Gbp9, Lfng, Arhgef1, Dock2, Caskin2, Tmc8, Art2b,
Maf, Il27ra, Hdac7, Atcay, Capg, Nlrc3, Id2, Osbpl3, Il2rb, Plcg1, Ppp1r16b, Lrp8, Inpp1, Agpat3, Arhgap25, St3gal6, Speer1g, Unc13b, Hmcn2, Trib1, Wnk1, Lgals1, Egln3, Septin9, Ccdc92,
Lrrc32, Nabp1, Acsbg1, Epas1, Pea15a, Emp1, Neb, Gimap6, Lasp1, Nipal1, Slc4a11, Il2ra, Tnfrsf1b, Ctsb, Itpr3, Speer1d, Ubash3a, Trp53i11, Ppp1r18, Plcd4, Baiap3, Chd3, Gpr83, Izumo1r, Hlx

Study: GSE125204
